Organism: Homo sapiens
Source: Harmonizome dataset LINCS L1000 CMAP Signatures of Differentially Expressed Genes for Small Molecules
Set type: small molecule perturbation
Association: gene-small molecule associations by differential expression of gene following small molecule perturbation
Measurement: gene expression by L1000 assay

Increased expression (82):
1060P11.3, ACAA2, ANG, APOD, ARG2, ATF3, AZGP1, BEX1, BEX4, BZW2, CD24, CD59, CLDN3, CLIC3, COX7A1, CRIP2, CYP51A1, CYRIA, CYTIP, DCN, DCTN1, DDIT4, DNAJB9, DPT, DSP,
EPB41L3, FGL2, GARS1, GNAS, HBP1, HERPUD1, HMGCR, HMGCS1, HMOX1, HOPX, HSPA1A, HSPA6, HSPB8, IDI1, INSIG1, JUND, KLHL24, KRT14, KRT5, KRT6A, KRT6B, LDLR, LXN, LYPD3, MAGEA3,
MAP7, MB, ME1, MSMO1, NDRG1, NEBL, NPY1R, NSDHL, NUPR1, PAWR, PPL, PSAP, RAP1GAP2, REEP1, RNASE1, RNF167, RTN1, S100A14, SCD, SCNN1A, SFN, SLC2A3, STX1A, TACSTD2, TAGLN2,
TCEAL2, TMT1A, TSC22D3, TSPAN13, TUFT1, VAT1, XBP1

Decreased expression (38):
- NEIL3 (nei like DNA glycosylase 3)
- COL6A1 (collagen type VI alpha 1 chain)
- IGFBP3 (insulin like growth factor binding protein 3)
- NETO2 (neuropilin and tolloid like 2)
- UGT2B28 (UDP glucuronosyltransferase family 2 member B28)
- EGFR (epidermal growth factor receptor)
- CXCL1 (C-X-C motif chemokine ligand 1)
- HMMR (hyaluronan mediated motility receptor)
- PLAC8 (placenta associated 8)
- CDCA3 (cell division cycle associated 3)
- MX2 (MX dynamin like GTPase 2)
- DKK1 (dickkopf Wnt signaling pathway inhibitor 1)
- RGS2 (regulator of G protein signaling 2)
- ANKRD36B (ankyrin repeat domain 36B)
- TSEN2 (tRNA splicing endonuclease subunit 2)
- DLGAP5 (DLG associated protein 5)
- TNFAIP3 (TNF alpha induced protein 3)
- CXCL5 (C-X-C motif chemokine ligand 5)
- AZU1 (azurocidin 1)
- WT1 (WT1 transcription factor)
- KIF20A (kinesin family member 20A)
- TFPI2 (tissue factor pathway inhibitor 2)
- MX1 (MX dynamin like GTPase 1)
- CXCL8 (C-X-C motif chemokine ligand 8)
- FOSL1 (FOS like 1, AP-1 transcription factor subunit)
- PRKCA (protein kinase C alpha)
- PSPH (phosphoserine phosphatase)
- IRS1 (insulin receptor substrate 1)
- BRCA1 (BRCA1 DNA repair associated)
- IGFBP1 (insulin like growth factor binding protein 1)
- FST (follistatin)
- PHLDA1 (pleckstrin homology like domain family A member 1)
- CP (ceruloplasmin)
- SOX11 (SRY-box transcription factor 11)
- GALNT2 (polypeptide N-acetylgalactosaminyltransferase 2)
- CCND1 (cyclin D1)
- ELN (elastin)
- CCL2 (C-C motif chemokine ligand 2)

Gene list: BRD-A20697603_598226_A549_6.0_h_10.0_um
